CRCGN016_MCF10A.TP53.M_24H:K24
Homo sapiens, Harmonizome dataset Carcinogenome Chemical Perturbation Carcinogenicity Signatures

furosemide 10.86 um perturbation at 24 h in MCF10A.TP53.M (Carcinogenome)

Set type: small molecule perturbation
Association: gene-small molecule perturbation associations by differential expression of gene following small molecule perturbation
Measurement: gene expression by L1000 assay

Increased expression (7):
ADAM10, ACAA1, CNRIP1, MAP7, AACS, APBB2, HIPK3

Decreased expression (16):
- HSPA8 (heat shock protein family A (Hsp70) member 8)
- TUBA4A (tubulin alpha 4a)
- MRPS16 (mitochondrial ribosomal protein S16)
- TNIP1 (TNFAIP3 interacting protein 1)
- CD58 (CD58 molecule)
- MPC2 (mitochondrial pyruvate carrier 2)
- JMJD6 (jumonji domain containing 6, arginine demethylase and lysine hydroxylase)
- GDF15 (growth differentiation factor 15)
- GRN (granulin precursor)
- DCK (deoxycytidine kinase)
- AMZ2 (archaelysin family metallopeptidase 2)
- HIF1A (hypoxia inducible factor 1 subunit alpha)
- LAMTOR5 (late endosomal/lysosomal adaptor, MAPK and MTOR activator 5)
- JOSD1 (Josephin domain containing 1)
- ATP6V1E1 (ATPase H+ transporting V1 subunit E1)
- SULT1C4 (sulfotransferase family 1C member 4)
